Organism: Homo sapiens
Source: Enrichr library LINCS L1000 Chem Pert
Set type: genes differentially expressed after treatment with a drug or compound
Resource: https://clue.io/

Up-regulated or higher (121):
- LIMS1 (LIM zinc finger domain containing 1)
- MYO6 (myosin VI)
- CTNNA1 (catenin alpha 1)
- HMGA1 (high mobility group AT-hook 1)
- ENDOD1 (endonuclease domain containing 1)
- BIRC2 (baculoviral IAP repeat containing 2)
- EGR1 (early growth response 1)
- AMMECR1 (AMMECR nuclear protein 1)
- ARHGAP29 (Rho GTPase activating protein 29)
- FAM3C (FAM3 metabolism regulating signaling molecule C)
- S100A10 (S100 calcium binding protein A10)
- FASTKD5 (FASTK mitochondrial RNA regulator 5)
- FHL2 (four and a half LIM domains 2)
- CLC (Charcot-Leyden crystal galectin)
- GADD45A (growth arrest and DNA damage inducible alpha)
- ADAM9 (ADAM metallopeptidase domain 9)
- HLA-DQA1 (major histocompatibility complex, class II, DQ alpha 1)
- PARP2 (poly(ADP-ribose) polymerase 2)
- MAP1B (microtubule associated protein 1B)
- PRNP (prion protein (Kanno blood group))
- SFN (stratifin)
- CD151 (CD151 molecule (Raph blood group))
- ALCAM (activated leukocyte cell adhesion molecule)
- AZGP1 (alpha-2-glycoprotein 1, zinc-binding)
- ABCC4 (ATP binding cassette subfamily C member 4 (PEL blood group))
- KRT7 (keratin 7)
- THBS1 (thrombospondin 1)
- SOX4 (SRY-box transcription factor 4)
- IER5 (immediate early response 5)
- MAFF (MAF bZIP transcription factor F)
- CAV2 (caveolin 2)
- BIK (BCL2 interacting killer)
- MSN (moesin)
- SFXN3 (sideroflexin 3)
- MVP (major vault protein)
- SLC7A11 (solute carrier family 7 member 11)
- GULP1 (GULP PTB domain containing engulfment adaptor 1)
- STK17A (serine/threonine kinase 17a)
- CDK17 (cyclin dependent kinase 17)
- ANXA3 (annexin A3)
- RGS1 (regulator of G protein signaling 1)
- COTL1 (coactosin like F-actin binding protein 1)
- PODXL (podocalyxin like)
- ECI2 (enoyl-CoA delta isomerase 2)
- MEIS1 (Meis homeobox 1)
- DBN1 (drebrin 1)
- CLTB (clathrin light chain B)
- LAPTM4B (lysosomal protein transmembrane 4 beta)
- KLF6 (KLF transcription factor 6)
- EFNB2 (ephrin B2)
- ITGA5 (integrin subunit alpha 5)
- MICALL1 (MICAL like 1)
- CA2 (carbonic anhydrase 2)
- RHOC (ras homolog family member C)
- MT1E (metallothionein 1E)
- EMP3 (epithelial membrane protein 3 (MAM blood group))
- IL7R (interleukin 7 receptor)
- PHLDA2 (pleckstrin homology like domain family A member 2)
- RNASE1 (ribonuclease A family member 1, pancreatic)
- VIM (vimentin)
- MAP3K5 (mitogen-activated protein kinase kinase kinase 5)
- KRT18 (keratin 18)
- RALB (RAS like proto-oncogene B)
- CAV1 (caveolin 1)
- HLA-DPA1 (major histocompatibility complex, class II, DP alpha 1)
- CXCL8 (C-X-C motif chemokine ligand 8)
- PLAUR (plasminogen activator, urokinase receptor)
- PSMD2 (proteasome 26S subunit ubiquitin receptor, non-ATPase 2)
- TUBB6 (tubulin beta 6 class V)
- LY75 (lymphocyte antigen 75)
- ZBTB10 (zinc finger and BTB domain containing 10)
- LDLR (low density lipoprotein receptor)
- HOXB2 (homeobox B2)
- ADGRF5 (adhesion G protein-coupled receptor F5)
- ZYX (zyxin)
- SMAD3 (SMAD family member 3)
- CAPN2 (calpain 2)
- SPON2 (spondin 2)
- LAMC2 (laminin subunit gamma 2)
- FCMR (Fc mu receptor)
- IER3 (immediate early response 3)
- FSCN1 (fascin actin-bundling protein 1)
- MMP7 (matrix metallopeptidase 7)
- UBE2S (ubiquitin conjugating enzyme E2 S)
- TOMM34 (translocase of outer mitochondrial membrane 34)
- SERPINE1 (serpin family E member 1)
- DRAP1 (DR1 associated protein 1)
- LRP10 (LDL receptor related protein 10)
- LIMA1 (LIM domain and actin binding 1)
- TM4SF1 (transmembrane 4 L six family member 1)
- TIMP1 (TIMP metallopeptidase inhibitor 1)
- GPR183 (G protein-coupled receptor 183)
- CCN1 (cellular communication network factor 1)
- MAPKAPK2 (MAPK activated protein kinase 2)
- STX1A (syntaxin 1A)
- DNAJC6 (DnaJ heat shock protein family (Hsp40) member C6)
- NOS3 (nitric oxide synthase 3)
- PNMA1 (PNMA family member 1)
- CD9 (CD9 molecule)
- COL4A5 (collagen type IV alpha 5 chain)
- TNFRSF12A (TNF receptor superfamily member 12A)
- PRR7 (proline rich 7, synaptic)
- CAVIN1 (caveolae associated protein 1)
- DSE (dermatan sulfate epimerase)
- ACTN4 (actinin alpha 4)
- TGFB1 (transforming growth factor beta 1)
- TAX1BP3 (Tax1 binding protein 3)
- SLIT2 (slit guidance ligand 2)
- BAD (BCL2 associated agonist of cell death)
- BAG3 (BAG cochaperone 3)
- PALLD (palladin, cytoskeletal associated protein)
- HLA-DQB1 (major histocompatibility complex, class II, DQ beta 1)
- AXL (AXL receptor tyrosine kinase)
- AREG (amphiregulin)
- SMTN (smoothelin)
- CAB39 (calcium binding protein 39)
- FOSL1 (FOS like 1, AP-1 transcription factor subunit)
- S100A11 (S100 calcium binding protein A11)
- TUBB2A (tubulin beta 2A class IIa)
- GRB10 (growth factor receptor bound protein 10)
- ANPEP (alanyl aminopeptidase, membrane)

Down-regulated or lower (122):
- ABCC6 (ATP binding cassette subfamily C member 6)
- ACAA2 (acetyl-CoA acyltransferase 2)
- ADD3 (adducin 3)
- AGT (angiotensinogen)
- AK4 (adenylate kinase 4)
- AKR1C2 (aldo-keto reductase family 1 member C2)
- AKR1C3 (aldo-keto reductase family 1 member C3)
- BET1 (Bet1 golgi vesicular membrane trafficking protein)
- C1S (complement C1s)
- C5 (complement C5)
- CADM1 (cell adhesion molecule 1)
- CALB1 (calbindin 1)
- CBS (cystathionine beta-synthase)
- CD24 (CD24 molecule)
- CDK1 (cyclin dependent kinase 1)
- CEBPA (CCAAT enhancer binding protein alpha)
- CENPU (centromere protein U)
- CFD (complement factor D)
- CHEK2 (checkpoint kinase 2)
- CLU (clusterin)
- COMT (catechol-O-methyltransferase)
- CPE (carboxypeptidase E)
- CPS1 (carbamoyl-phosphate synthase 1)
- CREB3L2 (cAMP responsive element binding protein 3 like 2)
- CRYL1 (crystallin lambda 1)
- CTSK (cathepsin K)
- CYP1B1 (cytochrome P450 family 1 subfamily B member 1)
- DAPK1 (death associated protein kinase 1)
- DCXR (dicarbonyl and L-xylulose reductase)
- DDC (dopa decarboxylase)
- DEPTOR (DEP domain containing MTOR interacting protein)
- DNAJB9 (DnaJ heat shock protein family (Hsp40) member B9)
- EIF2AK2 (eukaryotic translation initiation factor 2 alpha kinase 2)
- ENPP2 (ectonucleotide pyrophosphatase/phosphodiesterase 2)
- ERBB3 (erb-b2 receptor tyrosine kinase 3)
- FABP7 (fatty acid binding protein 7)
- FARP1 (FERM, ARH/RhoGEF and pleckstrin domain protein 1)
- FASN (fatty acid synthase)
- FBLN1 (fibulin 1)
- FCGRT (Fc gamma receptor and transporter)
- FGA (fibrinogen alpha chain)
- FGB (fibrinogen beta chain)
- FGFR3 (fibroblast growth factor receptor 3)
- FGG (fibrinogen gamma chain)
- FGL1 (fibrinogen like 1)
- FST (follistatin)
- GDPD5 (glycerophosphodiester phosphodiesterase domain containing 5)
- GINS1 (GINS complex subunit 1)
- GLUL (glutamate-ammonia ligase)
- GNG11 (G protein subunit gamma 11)
- HADH (hydroxyacyl-CoA dehydrogenase)
- HK2 (hexokinase 2)
- HLA-DQA1 (major histocompatibility complex, class II, DQ alpha 1)
- HMGA2 (high mobility group AT-hook 2)
- HMGB2 (high mobility group box 2)
- HMOX1 (heme oxygenase 1)
- HSPA1A (heat shock protein family A (Hsp70) member 1A)
- HSPA2 (heat shock protein family A (Hsp70) member 2)
- ID4 (inhibitor of DNA binding 4)
- IDH1 (isocitrate dehydrogenase (NADP(+)) 1)
- IFIT1 (interferon induced protein with tetratricopeptide repeats 1)
- IFITM1 (interferon induced transmembrane protein 1)
- IGFBP5 (insulin like growth factor binding protein 5)
- IGSF1 (immunoglobulin superfamily member 1)
- ITGA7 (integrin subunit alpha 7)
- ITM2A (integral membrane protein 2A)
- LGALS3BP (galectin 3 binding protein)
- LGR5 (leucine rich repeat containing G protein-coupled receptor 5)
- LRRC17 (leucine rich repeat containing 17)
- MAD2L1 (mitotic arrest deficient 2 like 1)
- MAP2K6 (mitogen-activated protein kinase kinase 6)
- MCAM (melanoma cell adhesion molecule)
- MN1 (MN1 proto-oncogene, transcriptional regulator)
- MTHFD1 (methylenetetrahydrofolate dehydrogenase, cyclohydrolase and formyltetrahydrofolate synthetase 1)
- MYO10 (myosin X)
- NFKBIA (NFKB inhibitor alpha)
- NOTCH3 (notch receptor 3)
- NUSAP1 (nucleolar and spindle associated protein 1)
- OPN3 (opsin 3)
- PACSIN3 (protein kinase C and casein kinase substrate in neurons 3)
- PAH (phenylalanine hydroxylase)
- PCLAF (PCNA clamp associated factor)
- PCP4 (Purkinje cell protein 4)
- PDGFRL (platelet derived growth factor receptor like)
- PECR (peroxisomal trans-2-enoyl-CoA reductase)
- PGM1 (phosphoglucomutase 1)
- PLCXD1 (phosphatidylinositol specific phospholipase C X domain containing 1)
- PLPP3 (phospholipid phosphatase 3)
- PPP1R1A (protein phosphatase 1 regulatory inhibitor subunit 1A)
- PPP1R3C (protein phosphatase 1 regulatory subunit 3C)
- RAD51AP1 (RAD51 associated protein 1)
- RNASE4 (ribonuclease A family member 4)
- RRM2 (ribonucleotide reductase regulatory subunit M2)
- RXRA (retinoid X receptor alpha)
- SCD (stearoyl-CoA desaturase)
- SEC22B (SEC22 homolog B, vesicle trafficking protein)
- SEL1L (SEL1L adaptor subunit of SYVN1 ubiquitin ligase)
- SERPINF1 (serpin family F member 1)
- SKP2 (S-phase kinase associated protein 2)
- SLC27A2 (solute carrier family 27 member 2)
- SLC2A10 (solute carrier family 2 member 10)
- SLC6A14 (solute carrier family 6 member 14)
- STAT1 (signal transducer and activator of transcription 1)
- STC2 (stanniocalcin 2)
- TF (transferrin)
- TMEM176A (transmembrane protein 176A)
- TMEM176B (transmembrane protein 176B)
- TMT1A (thiol methyltransferase 1A)
- TNS3 (tensin 3)
- TOP2A (DNA topoisomerase II alpha)
- TOPBP1 (DNA topoisomerase II binding protein 1)
- TSPAN7 (tetraspanin 7)
- TTN (titin)
- TUG1 (taurine up-regulated 1)
- UBE2A (ubiquitin conjugating enzyme E2 A)
- UBE2C (ubiquitin conjugating enzyme E2 C)
- UCP2 (uncoupling protein 2)
- VAV3 (vav guanine nucleotide exchange factor 3)
- WFS1 (wolframin ER transmembrane glycoprotein)
- XBP1 (X-box binding protein 1)
- YKT6 (YKT6 vesicular SNARE protein)
- ZWINT (ZW10 interacting kinetochore protein)

Gene list: LJP009 HEPG2 24H-sunitinib-10
